Organism: Homo sapiens
Source: Enrichr library LINCS L1000 Chem Pert
Set type: genes differentially expressed after treatment with a drug or compound
Resource: https://clue.io/

Up-regulated or higher (18):
DTL, TANC2, TAOK2, DTNA, KLHL26, PTPRJ, HAVCR1, ZNF83, TM4SF1, ITGB3, NRG1, HMOX1, DBI, TBC1D1, NCAPD2, ALDH3A2, LHX1, NPTN

Down-regulated or lower (20):
ADGRB1, AKR1C1, APOC4, ASGR2, ASIC2, BABAM2, BAHD1, CASP10, CDKN1A, CIB2, CLDN18, CPS1-IT1, DYNLT1, EHMT1, FMO2, GINS2, HADHA, NR2E1, WDR26, ZNF287

Gene list: CPC013 PC3 6H-rjc 03547-10.0
